Organism: Homo sapiens
Source: Enrichr library LINCS L1000 Chem Pert
Set type: genes differentially expressed after treatment with a drug or compound
Resource: https://clue.io/

Up-regulated or higher (141):
- MLEC (malectin)
- TMCO1 (transmembrane and coiled-coil domains 1)
- P4HA2 (prolyl 4-hydroxylase subunit alpha 2)
- NHLRC2 (NHL repeat containing 2)
- SORBS3 (sorbin and SH3 domain containing 3)
- CYLD (CYLD lysine 63 deubiquitinase)
- ACO2 (aconitase 2)
- COLQ (collagen like tail subunit of asymmetric acetylcholinesterase)
- PPP6C (protein phosphatase 6 catalytic subunit)
- C1orf116 (chromosome 1 open reading frame 116)
- ATXN10 (ataxin 10)
- EPB41L2 (erythrocyte membrane protein band 4.1 like 2)
- INKA2 (inka box actin regulator 2)
- ADCYAP1 (adenylate cyclase activating polypeptide 1)
- AKR1C3 (aldo-keto reductase family 1 member C3)
- FGF14 (fibroblast growth factor 14)
- LAMB1 (laminin subunit beta 1)
- CA4 (carbonic anhydrase 4)
- CDC20 (cell division cycle 20)
- HNF4G (hepatocyte nuclear factor 4 gamma)
- CCND2 (cyclin D2)
- SYK (spleen associated tyrosine kinase)
- CERS4 (ceramide synthase 4)
- HLA-C (major histocompatibility complex, class I, C)
- GUF1 (GTP binding elongation factor GUF1)
- BIN1 (bridging integrator 1)
- ANKRD10 (ankyrin repeat domain 10)
- CARMIL1 (capping protein regulator and myosin 1 linker 1)
- LHCGR (luteinizing hormone/choriogonadotropin receptor)
- DTNA (dystrobrevin alpha)
- AAK1 (AP2 associated kinase 1)
- PRCP (prolylcarboxypeptidase)
- NR4A3 (nuclear receptor subfamily 4 group A member 3)
- SLC35A1 (solute carrier family 35 member A1)
- DHRS7 (dehydrogenase/reductase 7)
- DYRK2 (dual specificity tyrosine phosphorylation regulated kinase 2)
- ODR4 (odr-4 GPCR localization factor homolog)
- KIF5C (kinesin family member 5C)
- OXA1L (OXA1L mitochondrial inner membrane insertase)
- H2BC4 (H2B clustered histone 4)
- RAD50 (RAD50 double strand break repair protein)
- LAMA2 (laminin subunit alpha 2)
- DGCR11 (DiGeorge syndrome critical region gene 11)
- CDC25C (cell division cycle 25C)
- ARID5B (AT-rich interaction domain 5B)
- VAPB (VAMP associated protein B and C)
- CCR6 (C-C motif chemokine receptor 6)
- ITGB1 (integrin subunit beta 1)
- CDK18 (cyclin dependent kinase 18)
- CPD (carboxypeptidase D)
- LAP3 (leucine aminopeptidase 3)
- HUS1 (HUS1 checkpoint clamp component)
- ANGPTL2 (angiopoietin like 2)
- ERAP1 (endoplasmic reticulum aminopeptidase 1)
- FAM120A (family with sequence similarity 120 member A)
- UBQLN2 (ubiquilin 2)
- ITPR1 (inositol 1,4,5-trisphosphate receptor type 1)
- DDX31 (DEAD-box helicase 31)
- POLR1C (RNA polymerase I and III subunit C)
- NOL3 (nucleolar protein 3)
- CREB1 (cAMP responsive element binding protein 1)
- CD200 (CD200 molecule)
- PWP1 (PWP1 homolog, endonuclein)
- FGF6 (fibroblast growth factor 6)
- ADH5 (alcohol dehydrogenase 5 (class III), chi polypeptide)
- CCDC59 (coiled-coil domain containing 59)
- ARHGAP35 (Rho GTPase activating protein 35)
- PHKB (phosphorylase kinase regulatory subunit beta)
- FZD8 (frizzled class receptor 8)
- HFE (homeostatic iron regulator)
- CTF1 (cardiotrophin 1)
- GPR107 (G protein-coupled receptor 107)
- OGT (O-linked N-acetylglucosamine (GlcNAc) transferase)
- PYGL (glycogen phosphorylase L)
- CSTF2T (cleavage stimulation factor subunit 2 tau variant)
- DDIT4 (DNA damage inducible transcript 4)
- ANXA4 (annexin A4)
- XPNPEP1 (X-prolyl aminopeptidase 1)
- CD44 (CD44 molecule (IN blood group))
- C11orf71 (chromosome 11 open reading frame 71)
- CHTOP (chromatin target of PRMT1)
- CCL25 (C-C motif chemokine ligand 25)
- AASS (aminoadipate-semialdehyde synthase)
- BTN2A2 (butyrophilin subfamily 2 member A2)
- FOXC2 (forkhead box C2)
- BCLAF1 (BCL2 associated transcription factor 1)
- GTF2H2B (general transcription factor IIH subunit 2B (pseudogene))
- DDAH2 (DDAH family member 2, ADMA-independent)
- HEMK1 (HemK methyltransferase 1, mitochondrial release factors N(5)-glutamine)
- APOO (apolipoprotein O)
- EIF1AX (eukaryotic translation initiation factor 1A X-linked)
- FMO2 (flavin containing dimethylaniline monoxygenase 2)
- HAVCR1 (hepatitis A virus cellular receptor 1)
- CEP76 (centrosomal protein 76)
- PGM5 (phosphoglucomutase 5)
- KLHDC8A (kelch domain containing 8A)
- FJX1 (four-jointed box kinase 1)
- C6orf62 (chromosome 6 open reading frame 62)
- UTP14A (UTP14A small subunit processome component)
- AP2S1 (adaptor related protein complex 2 subunit sigma 1)
- ABCA5 (ATP binding cassette subfamily A member 5)
- KLHL21 (kelch like family member 21)
- PCLAF (PCNA clamp associated factor)
- HOMER2 (homer scaffold protein 2)
- AMDHD2 (amidohydrolase domain containing 2)
- CCNB1 (cyclin B1)
- FZD3 (frizzled class receptor 3)
- CHD8 (chromodomain helicase DNA binding protein 8)
- SZRD1 (SUZ RNA binding domain containing 1)
- GALNS (galactosamine (N-acetyl)-6-sulfatase)
- FAM174C (family with sequence similarity 174 member C)
- UGCG (UDP-glucose ceramide glucosyltransferase)
- PAN2 (poly(A) specific ribonuclease subunit PAN2)
- ABI2 (abl interactor 2)
- KCND3 (potassium voltage-gated channel subfamily D member 3)
- BRD3OS (BRD3 opposite strand)
- TAF1A (TATA-box binding protein associated factor, RNA polymerase I subunit A)
- GSDMB (gasdermin B)
- EN1 (engrailed homeobox 1)
- AGO2 (argonaute RISC catalytic component 2)
- FRY (FRY microtubule binding protein)
- RAB3GAP2 (RAB3 GTPase activating non-catalytic protein subunit 2)
- TRPM3 (transient receptor potential cation channel subfamily M member 3)
- JPT2 (Jupiter microtubule associated homolog 2)
- ART1 (ADP-ribosyltransferase 1)
- ZW10 (zw10 kinetochore protein)
- ABCA6 (ATP binding cassette subfamily A member 6)
- EPB41L3 (erythrocyte membrane protein band 4.1 like 3)
- CENPF (centromere protein F)
- HDAC6 (histone deacetylase 6)
- ATP2B3 (ATPase plasma membrane Ca2+ transporting 3)
- NPHP4 (nephrocystin 4)
- AQP1 (aquaporin 1 (Colton blood group))
- NVL (nuclear VCP like)
- IFNGR1 (interferon gamma receptor 1)
- OXSR1 (oxidative stress responsive kinase 1)
- CXCR5 (C-X-C motif chemokine receptor 5)
- RASGRF1 (Ras protein specific guanine nucleotide releasing factor 1)
- SRSF11 (serine and arginine rich splicing factor 11)
- TCP10L (t-complex 10 like)
- EI24 (EI24 autophagy associated transmembrane protein)

Down-regulated or lower (144):
ABCE1, ABCF3, ACTR5, ADO, AKAP13, ANPEP, APOL3, APOL5, APPBP2, APRT, ARHGAP25, ARID3B, ARMCX6, ASAP3, ASB8, ASGR2, ATP5PO, ATP6V0A2, ATXN7L1, BBLN, BCLAF1, C1orf56, C5, CALR, CAPRIN2,
CASC3, CASK, CASQ2, CBLB, CD27, CD55, CD7, CDKL3, CEBPE, CENPC, CENPN, CHKA, CHN2, CHST5, CIB2, CLDN11, CLEC16A, CLIC1, CLN3, CLTCL1, CNOT3, CNOT8, CNTNAP1, COBLL1, COPB2,
COPS7B, COPS8, COX7C, CPA2, CRISP3, CRK, CRYBB1, CTBS, CTNNA1, CYP1A1, DBR1, DCAF8, DCK, DFFB, DHRS2, DICER1, DLK2, DNAJB1, DRICH1, DST, EFNB1, ELK3, EPAS1, EPS8L2, EPX,
ERAL1, EZR, FAM135A, FASTKD1, FOXM1, FRS3, GABRR2, GDI2, GPR18, GPR85, GRID2, H2BC8, HDLBP, HEPH, HHLA1, HLF, HLTF, HSD17B12, IDH3A, IFI44L, IGHM, IL13RA1, IL22RA1, ILRUN, KANSL1L,
KCNJ12, KIFBP, KNL1, KRT31, LMF2, MAPKAPK5-AS1, MCOLN1, MELK, NAV2, NKAPD1, OSER1, OXCT1, OXSM, P2RY14, P2RY2, PDE4DIP, PDLIM1, PLK1, POLD4, POLG2, PPIG, PRB1, PUM2, RAB11FIP2, RBCK1,
RBM15B, RENBP, RETREG2, RFX5, RPL39L, RRP8, SBSPON, SPDL1, SPINK2, SUGCT, TIMCC, TJP1, TLR4, TRAP1, TRIM2, ULK2, VCAN, XK, ZNF862

Set: CPC010 HEPG2 6H-homoharringtonine-10.0
